Organism: Homo sapiens
Source: Enrichr library LINCS L1000 Chem Pert Consensus Sigs
Set type: genes differentially expressed after treatment with a drug or compound
Resource: https://maayanlab.cloud/sigcom-lincs/#/Download

Up-regulated or higher (247):
RAP2C APOD KRT10 RBPJ SFN TMEM176B MEA1 PEG3 ASCL1 SNRPF ALDH3B2 VSIG4 CTSH CP OLFML2B HOPX F13A1 CLTB RPS6KA1 NLGN4X BIRC5 PLS3 A2M SPARCL1 GASK1B
UCP2 APOLD1 RRM2 TRIAP1 EPS8 C4BPB TMSB15A STXBP2 IFI16 INHBB S100A10 DUOX2 GAS2 SNU13 ETFB MECOM PEBP1 HLF SORL1 UBL3 PCSK6 ALDH3A1 CKB PALLD KCTD12
THBS2 CDKN2C ESRP1 PUF60 TAGLN TIMM9 F2RL1 CDK1 TMT1A SCML1 CAND1 OLFM1 KYNU TOP2A ITM2A ANXA5 ESRP2 NKX2-1 KLK10 MYL12B OSR2 LMNB1 FLG RARRES2 GYG2
GALNT3 PEA15 FBLN1 GPX3 YTHDF1 DPYSL3 DLC1 SNRPE SERPINF1 VPS45 CYP4B1 MLF2 UBE2E1 PCP4 IL32 SF3B4 SUB1 ISLR GMNN IGF1 SERPINB5 CCN1 PLXNC1 ETNK2 ARG1
CD99 WASHC4 NSG1 ACTA2 TUBB2B MBIP SNX10 AURKB EIF3M MXRA7 LYPD1 PDGFRL TWIST1 IQGAP2 EDNRB IL1RN CORO1A FAM107A AGPAT2 COXFA4L2 EPCAM VAMP8 CDK4 IGHMBP2 ARPC3
COL14A1 CD93 CASP10 ATAD2 C3 IGFBP4 MARCKS PLK1 BUB1 KLK11 MGP RGS16 GPRC5B TGFB3 HPGD HLA-DRA HIGD1A PITX1 C2CD5 ACAT2 ANXA9 TCTA DPT OASL ACD
RNF144A SDC2 MAD2L1 ORM1 P2RY14 PAEP S100B LAPTM4B CCNB1 NELL2 AFP TACC3 AHSG PVALB PEG10 ZIC1 STXBP6 SRD5A1 CLEC2B FRS2 STUB1 SYNGR3 PLEKHB1 COL5A1 MTUS1
UQCR10 GAS7 PODXL CPE HP CCN5 NMU TIMP3 AGT COL5A2 SPRY1 PTTG1 RNF125 CASP8 IL1RAP RNASE1 TGFBR2 DMAC2L FXYD6 CDKN3 ASPN S100A2 C1QA CCNA2 FABP7
PI3 IFI44 PGAM1 DPYSL2 CD96 AGR2 OLFML3 PPL LGALS1 OLFML2A RACGAP1 PPP1CC DAAM1 ADGRG2 AREG ST3GAL5 CLIC3 LPAR6 GIMAP6 ANOS1 ARHGDIB MATN2 RPS4Y1 CYP1A1 CXCR3
TAX1BP3 ADAMTS5 BCAS3 STAB1 IL13RA2 TSPAN13 PIK3R1 SELENOP NFATC3 LGALS3BP UBE2N SHMT2 INAVA YEATS4 MRPS35 MBP SNX7 RNF167 GPM6B SPON1 REEP1 LAD1

Down-regulated or lower (248):
ABCC4 ABCC5 ADAM10 ADAMDEC1 ADAMTS1 ADD3 ADGRL2 ADIRF ADM AHSP AKAP12 AKR1B1 ALAS2 ALOX5 ANPEP ARMCX1 ASB13 ASNS ATP13A3 AZU1 B4GALT5 BAG3 BASP1 BEX1 BICC1
BLVRB BMP2 BMP6 BPGM BSG C2CD2 CA2 CAB39 CAPN2 CAV2 CCNG2 CD38 CD40 CD52 CD9 CDC42EP3 CDH2 CDKN1A CEMIP CFB CFD CHAC1 CHIT1 CHMP4A CITED2
CLC CPA3 CRAT CREB3L2 CRIM1 CSF2RB CSF3R CTBS CTSA CTSZ CXCL1 CXCL13 CXCL5 CXCL6 CXCL9 CYBA CYP4F3 DDIT4 DHRS7 DNAJB4 DNAJB9 DNAJC6 DOK5 DSE DUSP5
DVL3 E2F2 EDEM1 EFHD1 EIF5A ELANE ERBB4 EVC EXT1 FBN2 FKBP11 FLRT3 FNDC3B FOXF1 GALNT14 GALNT7 GCLM GLA GNG11 GREM1 GRN GSAP GULP1 HBD HBEGF
HDAC4 HERPUD1 HGF HGSNAT HMG20B HMGA1 HMOX1 HS3ST3A1 HSPA13 HSPA2 HSPA6 IL15 IL7R INHBA INSIG1 IPO13 IRS2 ISG20 ITFG1 ITGA8 JAG1 JCHAIN KBTBD11 KCNJ15 KCNJ2
KL KLHL21 LDOC1 LIMCH1 LPAR1 LRP2 LTBP1 LTBP3 LTF LXN LYST MAMLD1 MAP7 MBOAT7 MEIS2 MICAL2 MINPP1 MKNK2 MME MMP1 MNDA MPO MS4A3 MXI1 MYB
MZB1 NAV3 NFASC NINL NR4A2 NT5E NTS OAT OGT P3H2 PCDH9 PDE4B PDE4D PDLIM4 PHKA1 PIGK PLAUR POPDC3 POU2AF1 PRDX2 PRG2 PRKAR2B PRKCA PRTN3 PSAP
PSMB9 PTGS2 PTPRE PXDN RAC2 RARRES1 RASA4 REG1A RFNG RGS4 RHOBTB1 RNASE2 RSRP1 S100A12 SATB2 SCAND1 SEL1L SEL1L3 SERPINE2 SERPINI1 SGK1 SIK1 SIRPA SLC16A4 SLC17A3
SLC17A5 SLC22A4 SLC25A37 SLC35D1 SLC36A1 SLC38A1 SLC47A1 SLC4A1 SLC4A4 SLC7A1 SLC7A7 SOCS2 STC2 SULF1 SYNC TAP1 TBC1D9 TBL1XR1 TBX3 TENT5C TFPI2 TGIF1 TLR4 TNFAIP8 TNFRSF10B
TNFRSF11B TNFRSF17 TPBG TPM2 TPP1 TRIB3 TSPAN5 TSPO TXLNA TXNRD1 UCHL1 UGGT2 VCAM1 VEGFA VIM VPREB3 WNT5A XPO7 YME1L1 YPEL5 ZDHHC6 ZNF331 ZNF423

Set: ICI-63197
